Gene list: LRRK2 dominant negative mutation - G2019S heterozygous human GSE33298 sample 1742
Species: Homo sapiens
Database: Enrichr library Gene Perturbations from GEO
Study: GSE33298
Set type: genes differentially expressed after knockdown, knockout, mutation or overexpression of the named gene
Resource: http://www.ncbi.nlm.nih.gov/geo/

Up-regulated or higher (271):
ABHD4 ACTA1 ACTC1 ACTG2 ADAMTS1 ADAMTS5 ADAMTS8 ADCY2 ADGRL4 AFP AK4 AKR1C3 AMIGO2 AMOTL2 ANOS1 ANXA1 ANXA3 ARID5B ARSJ ATP1B1 BCHE BEX1 BHLHE41 BRINP1 C1D
CASP3 CAV1 CAV2 CCN1 CCN2 CEMIP CER1 CES1 CHCHD2 CHGA CHODL CHRNA9 COL5A2 COL6A3 COLEC12 CORO1A CREB5 CRYBB2P1 CRYZ CSRP1 CST1 CTSK CXCL1 CXCL14 CXCL2
CXCL3 CXCL5 CXCL6 CYBRD1 CYP2B6 CYTL1 DAB2 DACT1 DENND1A DHRS2 DISC1 DKFZP564C152 DPEP3 DTX2 DUSP5 DUSP6 EFR3A EIF1AY ELAC1 ELK3 ENTREP1 ENTREP2 EOGT EPHX1 ETNPPL
EVA1B FGF13 FKBP14 FKBP1A FOXL2 GABRA3 GALR1 GATA6 GDAP2 GDF3 GJC1 GLTP GNA14 GNG11 GNG12 GNG4 GPC4 GPR3 GSTO1 GYPC H1-2 H2AC19 H2AC25 H2AC6 H2BC10
H2BC11 H2BC12 H2BC12L H2BC4 H2BC5 H2BC6 H2BC7 HEY2 HNMT HPGD HYAL4 ICAM3 IER3 IGFBP4 IGFBP7 IL2RB INPP4B IQGAP2 ITGB5 ITM2A ITPR2 JAK1 JAKMIP2 KCND2 KCNMB1
KLHL4 LAMA3 LAMP5 LCK LCP1 LEFTY1 LEFTY2 LGALS8 LHFPL6 LIPA LMO3 LOC100288939 LOC389906 LPAR6 LPL LRP10 LRRC2 LYN MAFF MDFIC MIR22HG MME MMP2 MMP9 MPPED2
MTHFD2L MYC MYH2 MYL7 MYL9 MYO1D NAB1 NAGPA NEDD9 NFE2L3 NIBAN1 NLGN1 NLGN4X NLGN4Y NPPB NPY5R NQO1 NR5A2 NT5E NTS NUAK1 OGFRL1 OR2A9P OSGEP OXSM
OXTR P2RY1 PALS2 PDE4B PDGFD PDZD2 PEA15 PIEZO2 PITX2 PLA2G3 PLA2G4C PLBD1 PLPPR4 PLSCR4 PPIC PPP1R16B PPP1R17 PPP3CA PRKCQ PRPH2 PRR16 QRSL1 RAB17 RAB21 RAB3B
RAPGEF2 RASL11B RBM19 RBM47 RHOH RND3 RWDD2B S100A11 SCG3 SELENOP SEMA3A SERPINB3 SERPINB4 SERPINE1 SERPINE2 SLC12A1 SLC1A1 SLC24A3 SLC25A12 SLC35F5 SLC39A14 SLC39A4 SLC39A8 SLC7A5 SLFN12
SLIT2 SMAD7 SMN2 SNHG17 SNHG3 SNX16 SOX17 SOX3 SPIB SPP1 ST20 ST8SIA3 STRN3 SYN1 SYNJ2 TAC1 TAGLN TEAD4 TES TEX14 TGFB1I1 THBS2 TIMM22 TIMP3 TIMP4
TNFAIP6 TNIK TPST2 TRBC1 TTC9 TTN TUBBP5 TWIST1 TXN USP3 UTP14A VAMP8 VASH2 VIL1 VSNL1 WDR41 WIF1 YAP1 ZBTB44 ZHX2 ZNF813

Down-regulated or lower (329):
PWAR5 PAN2 DPY19L4 BST2 GREB1L SLC8A2 NPTX2 PAAF1 RAI2 ARHGAP15 MOCOS ZNF257 GSTM2 TESMIN APLP1 GPC3 ROBO1 ID4 NUAK2 RIGI TAC3 PLAAT4 MBD5 MN1 LRP2
MYOZ1 CELSR2 GCNT1 HLA-DRB1 CLCN2 PRSS23 PAPOLG ABCA1 SOX11 CDKN1A MAPK10 DDX25 CCDC177 CNTRL SPATA7 GUSBP3 KIF17 TSPOAP1 CDK5RAP3 LGR4 GSAP JAG1 CACNA2D2 EGR3 SIRT1
OTUB2 MCM3AP-AS1 PDYN FDXR AHNAK2 CDH6 AOX1 DDB2 IFI16 ZNF322P1 WDR33 SLC67A1 UPK1A GNAZ TRIM22 ST6GALNAC5 ZMAT3 IRX5 NNAT GMCL1 MCOLN3 GNMT EFNB2 DOCK3 INPP5F
WSB1 SLC6A10P PDE6B BNIP3 KCNN3 LY75 CDH9 FBXO2 SOHLH2 LGI1 ARL4C AUTS2 USP9X KLKB1 PILRB MYO10 TESC NCAPD2 GADD45G TM7SF3 PCSK1 MAGI1 STN1 PDLIM3 TAF1A
USP36 BTBD8 MXRA5 GEM IL12RB2 AFDN-DT YPEL1 TJP3 GLI3 CLC HLA-DRA NME5 CXCR4 ORM1 DLK1 ABCA7 BLVRB LIMCH1 PHLDA3 MPHOSPH9 FBXO22 FZD8 DPP6 LAMB1 PTPN4
NEBL CYP26A1 ZNF682 FZD5 FBN2 MICA ID2B SAPCD1 CRABP2 TRAPPC6A GALNT12 COL13A1 TRHDE MFHAS1 HLA-DRB5 MARCHF3 PI4KAP1 PCDHA2 THNSL1 SLC4A8 ADCY6 ATP1A2 FOSB MUC4 ENC1
FLRT3 EML1 ASS1 MEIS2 SALL1 RPS27L LOC100272216 TFAP2C GAD1 MYBL1 RIPK4 EFS ZNF208 PLP1 FST PSMB9 ANO1 TMEM255A PLAAT3 NLRX1 PTPN20 MDK PRR5L SPINK2 FAM149A
LEF1 PAX6 MAF NCAN FJX1 ROR2 MUTYH LRRN3 NLRP2 SLC6A8 SIX3 KLF4 SESN1 SAMHD1 CHKB-CPT1B FEZ1 ZBED8 GSE1 ATP2B4 RAB6B ANKHD1 GSTM5 CACNB3 CCNG2 CNTNAP2
GSTM1 CLU WLS ANKRD36 STMN2 ZNF492 ZIC3 CSAD SOAT1 TMEFF1 AP3M2 DNALI1 ZEB2 MICB FOSL1 MTHFSD CA4 RND2 LDHC KAT2B LITAF FERMT2 ACTN3 NRCAM ADRA2A
LOC100291393 POLR1HASP CITED2 CAND2 CPS1 RORA DND1 PAMR1 EGR1 CEMIP2 PIGF ADCY7 FUT8 NR2F2 ANKRD7 BMP2 RGPD5 PLA2G7 NID2 ZFHX4 TRPC4 ITGB1BP1 GLS2 DIPK1A GPR153
CHP2 CPNE1 CTNNA2 ALDH6A1 ZBBX WDHD1 SYN3 ZFR2 CD52 BTG2 ZP3 MYBPC2 PCDH8 GNG7 TRMT1L PPFIA4 FRZB LOC728392 BCL2L11 LOC730101 PEG3 ZIC1 CTNND2 BOLA1 TMEM158
ENO2 ID2 MRNIP TTYH1 H1-0 HESX1 AHNAK SRY BTN3A2 ANPEP GTF2H5 BBS9 SLC35A1 DPYSL3 FOS ELP5 EPS8L2 TMEM35A AASS AOC3 APOBEC3B FAS KCNN2 DDIT4 NACAD
TTC13 RBL1 POMZP3 GOLGA8B ACADSB P3H2 MAP3K8 ZSCAN18 SPON1 VCAM1 AMY2B BMP7 FGFR3 LMO1 TP53TG1 LHX2 ZNF692 PLEKHB1 EPHA4 ACTA2 CNKSR2 DKK1 INPP5D BCL6 DRAM1
WRAP73 CYP46A1 FHOD3 VWF
